# Diphenylpyraline

Organism: Homo sapiens
Source: Enrichr library LINCS L1000 Chem Pert Consensus Sigs
Set type: genes differentially expressed after treatment with a drug or compound
Resource: https://maayanlab.cloud/sigcom-lincs/#/Download

Up-regulated or higher (249):
MRPL39, SCD5, CHAC1, PDCD10, FAP, TIMP3, COMMD10, DYNLT1, CSTA, ANKRD46, ASPM, UQCRC2, MAD2L1, CD48, ANPEP, LY96, CD99, FGB, VTCN1, HSBP1, GNLY, CD9, TMEM176A, CD69, GATM,
IL1R2, FOXG1, CLDN7, HK2, RPA3, CRYZ, PAGE4, CIAO3, PLS3, HBB, CCN5, RBX1, TSPAN6, PEX2, HMMR, CD3D, IFRD2, S100A4, DUSP11, RSL1D1, TOX, ACTA2, ACOX2, SDC2, HILPDA,
IFITM3, GABRP, PITX1, CCNB1, S100A9, ARNT2, GALNT6, CTNNB1, ADIRF, ZNHIT3, EMP2, RGCC, NOTCH1, ENC1, RBM3, MOXD1, GINS1, KCNK2, COL1A2, FBN2, ESD, CEMIP, ASS1, PSG5, ALDH1A3,
SERPINF1, INHBB, MPPED2, TMEM126B, NDUFB5, UXT, HOPX, IL1R1, SDHD, CLCA4, TM2D3, IGFBP6, TMEM204, CXCL12, OPN3, GSTO1, POLE2, LMO2, MAB21L1, OXA1L, DLD, DHRS3, PEX11A, RTN2, PTTG1,
ADSL, GINS2, SPRY1, S100A8, HLA-DPA1, TIMM9, CAMK2N1, EFEMP1, GYPC, TMEM176B, P2RX5, MT1E, DBI, ACAA2, ZNF185, CILP, NFKBIE, JPT1, RSL24D1, FOXF1, RFTN1, SELENOT, TAGLN, BEX1, S100A14,
SEMA5A, FBXO11, NES, ANXA1, TNNT1, HLA-DQA1, DOK5, MRPL15, PXDN, OPHN1, DYRK4, DKK1, TFRC, ARPP19, GTPBP8, THBS1, PSTPIP2, METTL18, MT1F, LPXN, TMEM50B, ARHGDIB, POSTN, EMP1, COMMD8,
COPS4, SDC1, IFITM2, PCOLCE, LAMTOR5, ZNF277, TUBB2B, ITM2C, ELOVL2, PLAAT4, XYLT1, CLEC2B, NEK2, MRPS33, RAD51AP1, C1S, DSP, ZBED8, HSD17B2, PALLD, IGFBP5, TM2D1, CD52, HBD, PCLAF,
EXT1, PRKCQ, THBS2, COL6A3, RLN2, SUV39H1, SPARCL1, TMEM158, ACOT13, NUDT11, VAMP5, ROBO1, BAALC, CDC42SE1, MED28, TMEM230, PDGFRA, MRPL13, ACAT2, LMNB1, PPP1R3C, SSPN, SATB2, ADA, FHL1,
UGP2, CRYBG1, PFDN5, KRT19, MREG, MPC1, DCK, CDC25B, CA4, GOLT1B, PCNA, TCF21, OIP5, USP7, NDUFAB1, TMEM243, TRH, NSA2, NCK1, NDP, FXYD6, PFDN4, ZDHHC13, TP53I3, CBS,
FGG, CEACAM7, HSD11B2, FGFBP1, KRT13, HLA-DPB1, C1QA, CDH11, COX7B, CDH1, CRABP2, SCGB2A1, RGS10, POLG2, LTBP1, MFAP4, PSMA2, CA12, TXN, CTSZ, COL6A1, MME, DHRS2, CDC42

Down-regulated or lower (248):
ABL1 ADAR ADGRA3 ADI1 ADRA2A AGTR1 AHCYL1 AHI1 AIM2 AKAP7 AKR1C1 ALCAM ALDH1A1 APLP2 APOL1 AQP1 AQP3 ARAP2 ARGLU1 ATP2B4 AZU1 BAZ2B BBX BIK BMP2
BMP4 BRD2 BSCL2 BST2 BTN3A3 CACNA1D CAPN2 CASP10 CCNL2 CD36 CD40 CD70 CFB CH25H CHST15 CLC CLDN1 CLGN CLU COL4A5 COL9A2 CPA3 CPB1 CREB1 CSGALNACT1
CXCL1 CXCL13 CXCL2 CXCL3 CXCL5 CXCL6 CXCL8 DACH1 DAPK1 DAXX DCLK1 DEFB1 DNAJA3 DNAJC12 DRC9 DXO DYNC1H1 E2F2 ECPAS EFNB2 EGR3 EPHX1 ERG FABP4 FBP1
FGF13 FKBP11 FOSB FUCA1 FUS GALNT2 GALNT7 GAREM1 GASK1B GCNT1 GLG1 GNA11 GOLM1 GRIA2 GUCY1A1 GULP1 HAL HERC5 HIPK3 HMBOX1 HSPB8 IFI27 IFI44L IFI6 IKZF1
IL13RA2 IL6R INPP4A INTS6 IP6K2 IRS2 ISG15 ITGA3 ITGAV ITPR3 JADE1 JAG1 KAZN KCNS3 KIF5B KLC1 KLF11 KLF2 KLF4 KLF6 KMT5B LAMC1 LAMC2 LAMP1 LAPTM4B
LMO3 LRBA LRIG1 LTF LY75 LYST MAGED1 MAGED2 MAP3K5 MAP7 MCTP1 MEF2C MERTK MICAL2 MICALL1 MLPH MMP12 MTCL1 MX1 MYH10 MYO6 NCALD NCAM1 NEU1 NKX2-1
NPL NPY NR4A1 NR4A2 NSMF NTRK2 OAS1 OAS2 P4HB P4HTM PAK1 PARP8 PBXIP1 PDGFC PDZK1IP1 PEBP1 PER3 PHF1 PILRB PLAAT3 PLCB3 PLD3 PLK2 PNKP PPP2R2A
PPP3CA PRKAR1A PRKCH PRKCZ PRTN3 PSMB8 PSMD3 QDPR RAPGEF2 RASSF4 RELB RERE RHOB RNASE1 RNF167 RPS6KA5 SCGB2A2 SEL1L3 SELE SEMA4D SETD5 SFXN3 SHC1 SIDT2 SIK1
SIK3 SIRT3 SLC1A1 SLC25A14 SLC39A14 SLC3A2 SLC44A4 SMARCA2 SMURF1 SNAP25 SORBS1 SORBS2 SPP1 SRSF11 ST6GALNAC2 STIP1 SVIL TACSTD2 TAP1 TAPBP TARP TCIM TCN1 TDO2 TENT5A
TES TGFBR2 TLR4 TM4SF1 TNFAIP2 TNFAIP6 TNFSF10 TNFSF13 TNIK TOX3 TPD52 TPPP3 TSPAN13 TSPAN8 TUBB2A UBR4 UGDH UPF3A VNN1 ZBTB38 ZC3H12A ZEB2 ZMPSTE24
